Canagliflozin (hemihydrate)_A-427
Homo sapiens, Harmonizome dataset Tahoe Therapeutics Tahoe 100M Perturbation Atlas

Canagliflozin (hemihydrate) perturbation in A-427 cell line (Tahoe Therapeutics)

Set type: drug perturbation
Association: gene-drug perturbation associations by differential expression of gene following drug perturbation
Measurement: gene expression by RNA-seq

Increased expression (100):
- HSP90AB1 (heat shock protein 90 alpha family class B member 1)
- ANXA1 (annexin A1)
- KIF5B (kinesin family member 5B)
- SERPINB2 (serpin family B member 2)
- RPS3 (ribosomal protein S3)
- RPS7 (ribosomal protein S7)
- HSP90AA1 (heat shock protein 90 alpha family class A member 1)
- PDK4 (pyruvate dehydrogenase kinase 4)
- NPM1 (nucleophosmin 1)
- HNRNPU (heterogeneous nuclear ribonucleoprotein U)
- RPL26 (ribosomal protein L26)
- SET (SET nuclear proto-oncogene)
- STARD4 (StAR related lipid transfer domain containing 4)
- CSNK1A1 (casein kinase 1 alpha 1)
- ARL6IP1 (ARL6 interacting reticulophagy regulator 1)
- PTGES3 (prostaglandin E synthase 3)
- PTPRZ1 (protein tyrosine phosphatase receptor type Z1)
- DRAP1 (DR1 associated protein 1)
- TOP2A (DNA topoisomerase II alpha)
- LARS1 (leucyl-tRNA synthetase 1)
- RPS2 (ribosomal protein S2)
- PA2G4 (proliferation-associated 2G4)
- HMGB2 (high mobility group box 2)
- VMP1 (vacuole membrane protein 1)
- CSDE1 (cold shock domain containing E1)
- MGAT4C (MGAT4 family member C)
- DHX36 (DEAH-box helicase 36)
- NFE2L1 (NFE2 like bZIP transcription factor 1)
- ENO1 (enolase 1)
- EIF3A (eukaryotic translation initiation factor 3 subunit A)
- RPS12 (ribosomal protein S12)
- NUP58 (nucleoporin 58)
- BNIP3L (BCL2 interacting protein 3 like)
- GPBP1 (GC-rich promoter binding protein 1)
- SERBP1 (SERPINE1 mRNA binding protein 1)
- NAP1L1 (nucleosome assembly protein 1 like 1)
- ERRFI1 (ERBB receptor feedback inhibitor 1)
- NARS1 (asparaginyl-tRNA synthetase 1)
- KPNB1 (karyopherin subunit beta 1)
- VIM (vimentin)
- TAF1D (TATA-box binding protein associated factor, RNA polymerase I subunit D)
- CAVIN1 (caveolae associated protein 1)
- DNAJC10 (DnaJ heat shock protein family (Hsp40) member C10)
- SMARCC1 (SWI/SNF related BAF chromatin remodeling complex subunit C1)
- HDGF (heparin binding growth factor)
- ITSN2 (intersectin 2)
- ANP32B (acidic nuclear phosphoprotein 32 family member B)
- PLK2 (polo like kinase 2)
- SERINC1 (serine incorporator 1)
- PSMD2 (proteasome 26S subunit ubiquitin receptor, non-ATPase 2)
- NR2F1 (nuclear receptor subfamily 2 group F member 1)
- MIB1 (MIB E3 ubiquitin protein ligase 1)
- HLTF (helicase like transcription factor)
- BRWD3 (bromodomain and WD repeat domain containing 3)
- SPATS2 (spermatogenesis associated serine rich 2)
- MTHFD2 (methylenetetrahydrofolate dehydrogenase (NADP+ dependent) 2, methenyltetrahydrofolate cyclohydrolase)
- CHD1 (chromodomain helicase DNA binding protein 1)
- SRRM1 (serine and arginine repetitive matrix 1)
- VEZT (vezatin, adherens junctions transmembrane protein)
- HADHA (hydroxyacyl-CoA dehydrogenase trifunctional multienzyme complex subunit alpha)
- TFAM (transcription factor A, mitochondrial)
- BZW1 (basic leucine zipper and W2 domains 1)
- RPL18 (ribosomal protein L18)
- P4HA1 (prolyl 4-hydroxylase subunit alpha 1)
- SMARCA5 (SNF2 related chromatin remodeling ATPase 5)
- KLF6 (KLF transcription factor 6)
- SFXN1 (sideroflexin 1)
- SPTBN1 (spectrin beta, non-erythrocytic 1)
- BIRC6 (baculoviral IAP repeat containing 6)
- MXI1 (MAX interactor 1, dimerization protein)
- EIF4B (eukaryotic translation initiation factor 4B)
- EPRS1 (glutamyl-prolyl-tRNA synthetase 1)
- PTMS (parathymosin)
- S100A6 (S100 calcium binding protein A6)
- PNISR (PNN interacting serine and arginine rich protein)
- SNX6 (sorting nexin 6)
- GNL2 (G protein nucleolar 2)
- HSPA8 (heat shock protein family A (Hsp70) member 8)
- STAT1 (signal transducer and activator of transcription 1)
- CISD1 (CDGSH iron sulfur domain 1)
- TPM3 (tropomyosin 3)
- KMT2C (lysine methyltransferase 2C)
- MBOAT2 (membrane bound glycerophospholipid O-acyltransferase 2)
- VPS26A (VPS26 retromer complex component A)
- PRPF40A (pre-mRNA processing factor 40A)
- TBK1 (TANK binding kinase 1)
- ITGA6 (integrin subunit alpha 6)
- PPIG (peptidylprolyl isomerase G)
- IWS1 (interacts with SUPT6H, CTD assembly factor 1)
- EIF4G1 (eukaryotic translation initiation factor 4 gamma 1)
- KDM2A (lysine demethylase 2A)
- CEP170 (centrosomal protein 170)
- NDUFS4 (NADH:ubiquinone oxidoreductase subunit S4)
- CHD4 (chromodomain helicase DNA binding protein 4)
- ILF3 (interleukin enhancer binding factor 3)
- SRRM2 (serine/arginine repetitive matrix 2)
- RLF (RLF zinc finger)
- HNRNPR (heterogeneous nuclear ribonucleoprotein R)
- MLF1 (myeloid leukemia factor 1)
- ANP32E (acidic nuclear phosphoprotein 32 family member E)

Decreased expression (100):
GAPDH, PDE4D, SEMA3A, TMSB10, ACTG1, RPL35A, ATP5F1B, NLGN1, RPS23, YAP1, RPS19, RPS6, SLC38A2, HMGA2, RPL23, EIF1, PCDH7, POTEF, SEMA3C, RPS15, ANKRD12, RPS29, RAB7A, PABPC1, CELF2,
UBC, RTN4, TRMT112, S100A10, CHCHD2, PCBP2, SMURF2, EGR1, RPL34, DEK, ALDH1A1, ROBO2, NDUFV2, RPS21, TEAD1, ANKRD28, PDGFC, RPL19, RPS11, RPL28, ERC1, TM4SF1, RPL8, RPL32, LRRTM4,
ZSWIM6, RPLP1, RPS14, HLA-A, ZNF804A, PPDPF, CCND1, AREG, AHNAK, NHSL1, CCN2, NFAT5, EDARADD, P4HB, LDHB, POLR2A, ADGRG6, RPL9, RPS20, EIF4A2, ERO1A, MAP1B, RPL31, BPTF, MARCHF4,
ERBIN, DDX5, RPS10, TUBA1B, YBX1, DLC1, FUS, VDAC1, FTL, VPS72, CMIP, TAX1BP1, SYT1, RPS5, IMMP2L, RPS4X, RPS13, PITPNC1, DST, RASAL2, TXNRD1, RBM39, MSRB3, HNRNPA1, ZNF638
